Goserelin (acetate)_SW1417
Homo sapiens, Harmonizome dataset Tahoe Therapeutics Tahoe 100M Perturbation Atlas

Goserelin (acetate) perturbation in SW1417 cell line (Tahoe Therapeutics)

Set type: drug perturbation
Association: gene-drug perturbation associations by differential expression of gene following drug perturbation
Measurement: gene expression by RNA-seq

Increased expression (100):
- EZR (ezrin)
- RPS6 (ribosomal protein S6)
- RPS3 (ribosomal protein S3)
- HSPA8 (heat shock protein family A (Hsp70) member 8)
- PPP1R15A (protein phosphatase 1 regulatory subunit 15A)
- APLP2 (amyloid beta precursor like protein 2)
- HNRNPA2B1 (heterogeneous nuclear ribonucleoprotein A2/B1)
- FTL (ferritin light chain)
- GOLGA4 (golgin A4)
- HSP90AB1 (heat shock protein 90 alpha family class B member 1)
- GOLGB1 (golgin B1)
- LOC102724023 (glutamine amidotransferase class 1 domain containing 3B)
- TMF1 (TATA element modulatory factor 1)
- HSP90B1 (heat shock protein 90 beta family member 1)
- SPTBN1 (spectrin beta, non-erythrocytic 1)
- PTPRN2 (protein tyrosine phosphatase receptor type N2)
- KMT2C (lysine methyltransferase 2C)
- EIF4A2 (eukaryotic translation initiation factor 4A2)
- EIF3A (eukaryotic translation initiation factor 3 subunit A)
- PGK1 (phosphoglycerate kinase 1)
- AGAP1 (ArfGAP with GTPase domain, ankyrin repeat and PH domain 1)
- AKAP9 (A-kinase anchoring protein 9)
- SYNE2 (spectrin repeat containing nuclear envelope protein 2)
- AHNAK (AHNAK nucleoprotein)
- HSPA5 (heat shock protein family A (Hsp70) member 5)
- TTC3 (tetratricopeptide repeat domain 3)
- NPM1 (nucleophosmin 1)
- B2M (beta-2-microglobulin)
- TOP1 (DNA topoisomerase I)
- NEBL (nebulette)
- HSP90AA1 (heat shock protein 90 alpha family class A member 1)
- HSPD1 (heat shock protein family D (Hsp60) member 1)
- IFRD1 (interferon related developmental regulator 1)
- HIVEP2 (HIVEP zinc finger 2)
- RPL35A (ribosomal protein L35a)
- HNRNPU (heterogeneous nuclear ribonucleoprotein U)
- DYNC1H1 (dynein cytoplasmic 1 heavy chain 1)
- YWHAB (tyrosine 3-monooxygenase/tryptophan 5-monooxygenase activation protein beta)
- HKDC1 (hexokinase domain containing 1)
- RPS21 (ribosomal protein S21)
- EIF4G2 (eukaryotic translation initiation factor 4 gamma 2)
- HSPA9 (heat shock protein family A (Hsp70) member 9)
- RND3 (Rho family GTPase 3)
- HDLBP (high density lipoprotein binding protein)
- PRPF40A (pre-mRNA processing factor 40A)
- RPL13A (ribosomal protein L13a)
- RPS12 (ribosomal protein S12)
- RPL14 (ribosomal protein L14)
- KIF5B (kinesin family member 5B)
- KTN1 (kinectin 1)
- GFPT1 (glutamine--fructose-6-phosphate transaminase 1)
- PMEPA1 (prostate transmembrane protein, androgen induced 1)
- DNAJC5 (DnaJ heat shock protein family (Hsp40) member C5)
- UBR5 (ubiquitin protein ligase E3 component n-recognin 5)
- DSCAM (DS cell adhesion molecule)
- H1-0 (H1.0 linker histone)
- SFTPA2 (surfactant protein A2)
- BRD2 (bromodomain containing 2)
- CUL3 (cullin 3)
- RPS8 (ribosomal protein S8)
- SHB (SH2 domain containing adaptor protein B)
- LAMB3 (laminin subunit beta 3)
- RPL37A (ribosomal protein L37a)
- MGAT5 (alpha-1,6-mannosylglycoprotein 6-beta-N-acetylglucosaminyltransferase)
- SMYD3 (SET and MYND domain containing 3)
- FAM107B (family with sequence similarity 107 member B)
- ZFAND5 (zinc finger AN1-type containing 5)
- PRELID2 (PRELI domain containing 2)
- STAT1 (signal transducer and activator of transcription 1)
- GIGYF2 (GRB10 interacting GYF protein 2)
- KDM3A (lysine demethylase 3A)
- TMED9 (transmembrane p24 trafficking protein 9)
- PTPN1 (protein tyrosine phosphatase non-receptor type 1)
- RBM39 (RNA binding motif protein 39)
- MYH9 (myosin heavy chain 9)
- ASPH (aspartate beta-hydroxylase)
- CANX (calnexin)
- JUN (Jun proto-oncogene, AP-1 transcription factor subunit)
- HNRNPH1 (heterogeneous nuclear ribonucleoprotein H1)
- DSPP (dentin sialophosphoprotein)
- RPS27A (ribosomal protein S27a)
- ARHGAP42 (Rho GTPase activating protein 42)
- TPR (translocated promoter region, nuclear basket protein)
- ATXN1 (ataxin 1)
- OSBPL10 (oxysterol binding protein like 10)
- TJP1 (tight junction protein 1)
- TRIO (trio Rho guanine nucleotide exchange factor)
- SCD (stearoyl-CoA desaturase)
- RAB1A (RAB1A, member RAS oncogene family)
- NCEH1 (neutral cholesterol ester hydrolase 1)
- RALGAPA2 (Ral GTPase activating protein catalytic subunit alpha 2)
- PRRC2C (proline rich coiled-coil 2C)
- TOP2B (DNA topoisomerase II beta)
- CENPF (centromere protein F)
- AKAP12 (A-kinase anchoring protein 12)
- FNDC3B (fibronectin type III domain containing 3B)
- GCC2 (GRIP and coiled-coil domain containing 2)
- EIF2AK1 (eukaryotic translation initiation factor 2 alpha kinase 1)
- TRIP12 (thyroid hormone receptor interactor 12)
- NIPBL (NIPBL cohesin loading factor)

Decreased expression (100):
MAML2, FTH1, TMEM123, CCND1, PABPC1, PERP, CTNNA2, KRT8, HMGA1, GPRC5A, CTSD, SDK1, ITCH, DLG1, PKM, ZNF207, SLC25A36, ATP1A4, GAPDH, ARHGAP12, IMMP2L, YWHAZ, CD74, TOB1, ANO1,
RYBP, STAU1, UBE2V1, S100A6, ELF3, JUP, CST3, SLC20A2, GORASP2, DIAPH2, POLR2A, S100A10, CAPN1, KRT18, SLC2A1, PELI1, MED13L, CYP2S1, RPS25, LLGL2, EGR1, IER3, ITGB4, VCL, DYNLRB1,
TBL1XR1, EEPD1, PPARG, SPNS2, TWF1, MKLN1, PPDPF, TMEM47, PHLDA1, RHEB, FRAS1, ITGB1, ZMIZ2, CDCP1, H2AC6, H3-3B, ITGB8, PARD6B, BMP6, SF1, PTPN12, UQCC1, S100A2, POTEF, TNS4,
EIF2S3, TCERG1, FRMD5, RPS24, FOSL1, PPTC7, UBE2D1, L1CAM, LMTK2, GNA13, CAPRIN1, HLA-A, TMSB10, HACD2, PICALM, GMDS, RHOA, RNF13, RPL28, RBP1, KLK10, LRPPRC, ZNF292, BSG, RPL27A
